Experiment: ZNF217 SIRNA MCF7 HUMAN GSE58326 RNASEQ DOWN
Species: Homo sapiens
Database: ChEA3 benchmark signatures
Content: genes that go down after a single transcription factor is knocked out, knocked down or overexpressed (GEO study)

Genes (378):
ABAT, ABCA2, ACLY, ACTR2, ADRM1, AIF1L, AKT1, ANKRD52, ANP32B, AP2M1, ARF1, ARF5, ARL6IP1, ARPC3, ASS1, ATAD2, ATIC, ATP5F1B, ATP5F1C, ATXN7L3B, AURKA, BANF1, BMP7, BRI3BP, BRK1,
BSG, BTN3A3, CA12, CACNA1H, CACYBP, CALM1, CALR, CANX, CBFA2T3, CBS, CBX1, CBX3, CBX5, CCNB1, CCND1, CCNL2, CCT2, CCT5, CCT6A, CCT7, CDC20, CDK2AP1, CDK5RAP3, CELSR2, CERS2,
CIZ1, CKAP5, CLTC, COL18A1, COX4I1, COX6C, CSE1L, CTNNA1, CTSD, CTTN, DCPH1, DDX21, DDX23, DDX3X, DEK, DHCR24, DHX15, DHX9, DNAJA1, DPP3, DYNC2I2, DYNLL2, ECHS1, EDF1, EEF1A2,
EEF1B2, EEF1D, EID1, EIF3B, EIF3C, EIF3I, EIF4A1, EIF4G2, EIF4H, EIF5A, EMP2, ENO1, EZR, FANCI, FKBP4, FREM2, FTSJ3, FUS, GANAB, GAPDH, GAPVD1, GDI1, GFRA1, GGA2, GID8,
GINS2, GNB1, GPX4, GSE1, GTF3C1, GTPBP4, H2AZ1, HDAC1, HDGF, HDLBP, HIF1A, HIPK1, HMCES, HMGB1, HMGB2, HMGB3, HMGN2, HNRNPA1, HNRNPA2B1, HNRNPA3, HNRNPC, HNRNPD, HNRNPDL, HNRNPF, HNRNPH1,
HNRNPH3, HNRNPK, HNRNPL, HNRNPUL1, HSP90AA1, HSP90AB1, HSPA4, HSPA5, HSPA8, HSPA9, HSPD1, HSPH1, IGFBP4, ILF2, ILF3, INPPL1, IPO4, IRAK1, ITPK1, JARID2, JPT2, KIF1C, KIF22, KIF23, KPNA2,
KPNB1, KRT18, KRT8, LAPTM4B, LLGL2, LMNB1, LMNB2, LRRC59, LY6E, MAPRE1, MAT2A, MATR3, MCM3, MCM4, MCM6, MCM7, MED13, MGAT4B, MKI67, MLEC, MLF2, MRGBP, MSI2, MT-ATP6, MT-CO2,
MT-CO3, MT-ND1, MT-ND2, MT-ND3, MT-ND4, MT-ND5, MTA2, MTHFD1, MTHFD2, MYBL2, MYO1E, NAA50, NACA, NCAPD2, NCAPG2, NCOR2, NELFCD, NHERF1, NIPSNAP1, NME2, NME4, NOL11, NOLC1, NOP56, NPM1,
NRBP1, NSD2, NSMF, NSUN2, NT5DC2, NUCKS1, NUCLEOLIN, NUP188, NUP210, ODF2, PA2G4, PAPOLA, PCBP2, PCNA, PDIA4, PDIA6, PFDN4, PFN1, PGAM5, PHB1, PIEZO1, PLCG1, PLK1, PLK2, PLXND1,
PNN, POLE, PPFIA1, PPM1G, PPP1CA, PPP1CC, PPP2R2C, PRC1, PRDX2, PRELID3B, PRKAR1A, PRMT1, PRPF8, PSMA4, PSMB1, PSMB4, PSMB7, PSMC1, PSMC3, PSMC5, PSMD12, PSMD6, PSMD8, PTBP3, PTGES3,
PTMA, PTP4A1, PTPN11, PUF60, RAB1B, RACGAP1, RAD21, RAD23B, RAN, RCC1, RET, RHOBTB3, RHPN1, RNASE3, RNASE7, RNF40, RPL19, RPL21, RPL22, RPL23A, RPL26, RPL30, RPL32, RPL5, RPL7,
RPL7A, RPLP0, RPLP1, RPS10, RPS11, RPS15A, RPS16, RPS17, RPS18, RPS19, RPS21, RPS23, RPS24, RPS27, RPS3A, RPS6KB1, RPSA, RXRA, SAPCD2, SBNO1, SDHA, SELENOW, SEMA4C, SERPINA3, SERPINH1,
SET, SF3B2, SHMT2, SIKE1, SKA2, SLC1A5, SLC22A5, SLC25A10, SLC25A21, SLC25A39, SLC25A5, SLC25A6, SLC2A4RG, SLC39A6, SLC4A2, SLC7A5, SMARCD2, SMC4, SMN2, SNRNP200, SPAG5, SRP9, SRSF1, SRSF3, SRSF7,
SSRP1, STIP1, STMN1, SULF2, SUMO2, SUMO3, SUPT16H, SURF4, SYNCRIP, SYNGR2, TARDBP, TBC1D9B, TCP1, TFDP1, TFF1, TFRC, TIMELESS, TK1, TMED9, TMEM64, TMPO, TOMM40, TOP1, TOP2A, TPD52L1,
TPD52L2, TPI1, TPM3, TPX2, TRIM28, TRMT112, TUBA1B, TUBA1C, TUBB2A, TUBB3, TUBB4B, TUFM, UBA52, UBAP2L, UBB, UBE3C, UHRF1, UQCRC2, USP7, VCP, XBP1P1, XPOT, XRCC6, YBX1, YWHAE,
YWHAQ, YWHAZ, ZNF664
